SLC13A2
Homo sapiens, Harmonizome dataset LINCS L1000 CMAP CRISPR Knockout Consensus Signatures

solute carrier family 13 (sodium-dependent dicarboxylate transporter), member 2.  (NCBI Entrez Gene Database, 9058)

Link: https://ncbi.nlm.nih.gov/gene/9058
Set type: gene perturbation
Association: gene-gene associations by differential expression of gene A following perturbation of gene B
Measurement: gene expression by L1000 assay

Increased expression (250):
TXNDC9, ADIRF, CD52, SPON1, ASRGL1, SST, BAMBI, LXN, ID4, SERPINB6, ITM2C, TSPAN8, POLR2D, IFITM1, AKR1C3, TSPYL5, PAPSS2, RARRES2, BST2, FXYD2, IFRD2, NVL, SLC1A1, RPP40, SPINT2,
LMCD1, SIRT3, POLE2, FASN, NNMT, MT1M, DMTF1, BHLHE41, SRGN, MAL, CEP15, FHL1, PSMB8, MCAM, MGLL, ISG20, EPCAM, NPY, VCAM1, RNPS1, PUF60, GALNT14, CRYAB, ELF3, GPX1,
TBX2, H2AC6, SORBS1, NBL1, TUBB2A, NPR1, SLC3A1, SLC44A4, VAMP8, DEPP1, NQO2, COX7A2L, OPTN, ACAT2, GPX7, CNDP2, PPP1R1A, NQO1, SULT1C2, GMDS, NDUFA9, CPT1A, PPP2R3C, MLF1, CXCL14,
MALL, ASH2L, ITGB1BP1, SCG5, PSMA6, JPT1, RPP38, SLC4A4, TM4SF1, NUDT4, ITGAE, ABCC4, ODC1, MECOM, PCSK1N, ABLIM1, ICAM2, CDH6, PSME1, CYFIP2, EPS8L2, MDH1, RGS10, SPOCK2, DCK,
ATF3, CHKB, FAM107A, ATP10A, INHBA, PSMB9, SNRNP25, TFPI, EAF2, SIVA1, SPRED2, CDK2AP2, DYRK4, ARHGEF10, CDKN1C, FGFR4, RAP1B, CCT4, PLLP, BPHL, LYPD1, CCK, ATP9A, CD69, MRPL58,
SIRT5, AK4, STEAP1, PRSS3, IFITM3, PFKP, LSM2, MNAT1, CCT2, SULF1, SCD, RPS5, FOLR1, APOC1, UROS, MRPS10, MISP, TAP1, FAM171A1, MSLN, CPE, HMGA1, PSMD13, PDCD4, UGP2,
TRIAP1, SLC25A46, NEDD9, STX7, SUGCT, TFDP2, PCK1, CYBA, NPAS2, CD34, ATIC, CX3CL1, SIX1, H1-2, NXT1, RAB21, HINT1, YPEL5, ACAA2, PALM, JAG2, HSPA12A, RASSF7, SEMA3B, UCHL1,
PYGB, SYNPO, CCRL2, SLC16A4, TAF10, CHRDL1, DOK5, KCNJ16, PASK, IDI1, UNC13B, CMC2, H1-10, CRYM, COMP, BANF1, VAMP5, EFEMP1, SNHG32, APOL2, SH3TC1, DNTT, NPTX2, LDOC1, RAB3B,
PLGRKT, TNNT1, GMPR, GCAT, IL1R1, SELENOW, DRG1, MYO1C, ARMCX6, ATG101, TTC39A, HOPX, CCDC85B, CAVIN2, GNPTAB, AOC3, SLC18A1, NDUFS3, AQP3, TUBA1A, ADGRG6, MRPS11, DAPK1, MRPL11, TNS1,
GUCY1A1, AHCY, VWA5A, PSMA7, ASS1, SKIC8, CLDN10, P3H2, CRIPT, DKK3, ICA1, SH3BGR, SLC29A2, BMP6, ECM1, CASP7, THBS1, EIF4A3, NAP1L4, PRODH, NPC2, ALDH5A1, EPHB4, TEAD4, STOML2

Decreased expression (249):
MAGEA3, MAGEA12, SFRP1, RPS4Y1, GRIA2, TSPAN5, NIBAN1, F13A1, SCARB2, SNX7, IKBKE, FNDC3B, SUN1, RHOBTB3, TNC, TMEM158, TCN1, TFF3, PAPSS1, PIP, PDGFC, ACSL1, ENOPH1, HHEX, APLP2,
COL15A1, SCD5, EXPH5, FAM3C, GATM, SSX1, KRT23, SELENOP, PPP2R5E, IGF2BP3, LEF1, LYST, TBC1D9, CRABP2, CPQ, EFR3A, DCLK1, TENT5A, NPTN, SLC39A14, CFD, MAN2A1, SCGB2A2, ANKRD10, SLC16A1,
ARHGEF40, NPM3, TACSTD2, MEIS2, COMT, ANO1, MAGEA1, EDEM3, HNMT, DCUN1D4, CX3CR1, GPR87, REV3L, SLC35D1, MBNL2, DDX3Y, SLC39A6, HMGCS2, TNFRSF10B, GALNT7, FAM120A, TMEM45A, PBX3, TGFBI, HSD17B2,
CADM1, CD163, YAP1, DLG5, ELP1, NUSAP1, PRAME, CKAP4, RPS6KA5, CBX1, CD14, SDC2, DKK1, EIF4G1, SLCO1B3, STC1, ALDH3A2, MFHAS1, MAB21L1, GPR37, CPB1, TGFBR3, PRDX2, NTRK2, RAD23B,
HIRA, NR4A2, RNF128, TENT4A, NEAT1, RBM26, GCLM, TBC1D9B, BEX1, RNASE2, HOMER3, EIF1AY, MAPK6, ATP8B4, USP9Y, SERPINA5, FDX1, NUP133, ARHGEF12, PNISR, HEATR1, SRSF1, ADAM9, NAA15, SCPEP1,
SHOX2, GALNT12, SKP2, SERPINB3, FGR, BIRC2, DPYD, SERPINB4, MAGEA11, ADORA2B, S100A7, UBE3C, SLC35F2, WSB1, TPBG, HMGB2, CREB3L2, TYMS, DOCK9, GPATCH8, CHGB, AZGP1, PHACTR2, NRN1, SLC75A1,
DMXL2, STAG2, PPP3CA, EMP3, S100A9, HACD3, CHD7, PCSK5, CES3, ABHD2, WDFY3, GOLM1, TMEM106B, CSRP3, NFAT5, MAGEA4, PDIA3, ADCY1, CHD9, ENTPD1, NT5E, ENAH, CDS1, IRS2, MXRA5,
CD302, PLAUR, ABCD3, SMARCA1, ZBTB20, ALB, AHCYL1, ZNF652, PTCH1, PRC1, BBX, DIO2, COL1A2, CPD, DSC2, TNPO3, ARID1A, PITX3, PCGF3, PAX5, CAPN2, SEC24B, SPG11, MTUS1, GUSBP3,
NID1, ITPR1, DUSP6, CERK, SCGB1D2, MACF1, AIM2, MAN1C1, MXI1, SRD5A1, VPS28, BASP1, FCGBP, EGLN1, NCOA3, CD44, ADAM10, DIO1, INSR, WASL, KAT6B, KTN1, DAAM1, KLF9, RND3,
SPTSSA, RBL2, ZNF91, HSD17B6, LRBA, SLC25A37, HDHD5, RTN4, SENP6, UGT8, TMEM87A, DLG1, CNR1, PANK3, ZBTB18, EPHX2, MTCL1, KDM5D, FXYD3, LAMC1, NCSTN, PRSS12, FOXN3, ZNF264
